Organism: Homo sapiens
Source: CM4AI KOLF21J CRISPRi Gene Perturbation Atlas, Harmonizome

Up-regulated genes (321):
ABCD1, ABHD14A, ABI3BP, ACOT12, ADAMTSL3, ADD2, ADPRH, AGAP9, AGBL1, AHSG, AMBP, AMER2, AMN, ANG, ANGPTL5, ANKRD42, ANKZF1, AP4B1, APOC2, APOL6, ARFIP1, ARHGAP36, ARHGAP40, ARHGAP44, ARL10,
ARMCX1, ASAH2, ASGR2, ASPM, ATAD3C, ATP10B, AZIN2, B3GALT2, B3GNT3, BATF2, BCL7B, BIN2, C11orf52, C17orf114, C19orf73, C4orf33, C6orf118, C9, CACNG1, CASP4, CCDC163, CCDC178, CCNO, CCR3, CCR9,
CCSER1, CD1D, CD22, CD248, CD52, CDKN2D, CEBPE, CFAP410, CH25H, CHD5, CHI3L2, CHP2, CHTF8, CITED1, CMPK2, COL6A5, COL8A1, CPED1, CPZ, CRH, CSAG2, CTAGE9, CTRL, CTXND1, CYP3A4,
CYP4F12, DEFB135, DMP1, DNAI7, DPF3, DRD2, EDNRB, ELMO3, ELOVL3, EPO, EPOR, ERFE, ERVFRD-1, F5, F8A1, FAHD2A, FAM131C, FAM178B, FAM229A, FGD1, FGF16, FGL2, FGR, FHIT, FKBP1B,
FOXE3, FRG2C, FZD3, GABRR2, GALR2, GFI1B, GFY, GLIS1, GLYATL1B, GOLGA6B, GOLGA8M, GOLGB1, GPR146, GPR37L1, GRAMD2A, GTF3A, H1-2, H4C13, HBB, HDDC3, HEATR3, HEPHL1, HES2, HLA-DOB, HMGCLL1,
HMGN3, HSPA1L, HSPB6, HTR6, ICAM5, IL27, IL32, IMPG2, INHA, IRAK4, ISLR2, ITGA3, ITGAM, KCNA6, KCNJ11, KCNJ13, KCNMB1, KCTD21, KCTD4, KDELR3, KMO, KRT3, LCN12, LCP2, LEF1,
LOC124903233, LRRC40, LTBP2, MAP2, MAP3K1, MAPK15, MAPRE3, MAT1A, MED15, MICOS10-NBL1, MIEN1, MLLT10, MPZL2, MRC1, MT1M, MUC19, MXRA7, MYH7B, NACA2, NCF1, NDNF, NEURL3, NHLH1, NIPSNAP3B, NOA1,
NPAP1, NPIPB9, NPSR1, NUDT8, NUDT9, OC90, OPN1SW, OPRL1, OR10G8, OR4E2, OR51G2, OVGP1, OVOL3, P2RX1, PCDHA3, PCDHB13, PCDHB14, PCDHGA8, PCNX2, PDCD1, PDCD5, PFN4, PIWIL2, PLA2G4E, PLCXD2,
PLPP4, PMP2, PNMA2, POU2F3, PPP1R3D, PRAM1, PRG2, PRH2, PRM1, PROX1, PRRT4, PSD4, PSMB8, PSMD10, PSME3, PTBP1, PTGDR, PTPRM, RAB27B, RABL6, RAC1, RAI1, RAMAC, RARB, REEP4,
RGL4, RILPL2, RIN1, RIN2, RIOK3, RIPPLY2, RLN1, RNASE11, RNASEL, RNF207, RPL3L, RSPH4A, SAMD15, SAPCD2, SCART1, SCRT2, SCUBE2, SIM2, SIRPB1, SLAMF9, SLC12A1, SLC16A11, SLC22A15, SLC24A5, SLC25A20,
SLC36A2, SLC7A10, SLCO2A1, SMARCC2, SMIM13, SMIM17, SMIM45, SMPD3, SNRPB, SNX21, SOX21, SPAM1, SPARCL1, SPDYE12, SPDYE16, SPINK9, SPOCD1, SRRM3, SSTR4, SSTR5, STAB2, STAR, STMND1, STOML1, STX7,
SULT1C2, TENT2, TFEB, TIGIT, TM6SF1, TMC8, TMEM163, TMEM225B, TMEM45B, TMEM63A, TMPRSS4, TMPRSS6, TNFSF11, TNFSF13, TNNI1, TPMT, TPTE, TRPM2, TRPM8, TRPV6, TSN, TTC29, TUBB1, TWIST1, UBE2I,
UPK1A, UQCR10, UROC1, VAMP5, VCX3B, VPS33B, VPS37A, VSIG1, VSTM1, VXN, WBP2NL, WDR11, WFDC13, WNT16, XIRP2, ZBBX, ZFYVE19, ZNF250, ZNF263, ZNF316, ZNF701

Silenced gene: DCAF4
